Organism: Homo sapiens
Source: Enrichr library MCF7 Perturbations from GEO
Set type: genes differentially expressed in MCF7 cells after a perturbation
Resource: http://www.ncbi.nlm.nih.gov/geo/

Up-regulated or higher (294):
ABHD14B, ABHD17C, ACSL3, ACTR2, AKAP1, AKR1C2, ANKRD1, ANXA4, APOD, AREG, ARPC3, ATF1, ATP2B1, ATP5F1B, ATP5F1D, ATP5F1E, ATP5MF, ATP6V1G1, BACC1, BAMBI, BASP1, BATF, BCAS2, BCL3, CA12,
CALM3, CANX, CAP1, CAPN1, CAPNS1, CAPZA1, CAPZA2, CBLN4, CCDC117, CCDC6, CCND1, CCNI, CCT2, CD9, CDK19, CDK2AP1, CEBPB, CHMP1B, CIAO2A, CISH, CLDN4, CLIC4, CLTC, CLU, CNBP,
CPNE3, CRK, CSTB, CTNNB1, CTSD, CUTA, CXXC5, CYBA, CYP1B1, DARS1, DDX17, DDX21, DDX3X, DDX5, DHCR7, DLX3, DPM1, DPM2, DUSP11, EEF1A2, EEIG1, EGR3, EHD1, EIF1, EIF2S3,
EIF5AL1, ELF1, ELF3, EOLA2, ERRFI1, FAM120A2P, FAM174B, FAU, FNDC3A, FOS, FOSL2, FOXA1, FOXC1, G6PD, GABARAP, GADD45B, GDF15, GHITM, GMFB, GPI, GPRC5A, GPX4, GSC, GTF2A1, GTF2I,
H2AC18, H2BC12L, H3P6, HAPSTR1, HEATR6, HES1, HIF1A, HNRNPK, HSP90AA1, HSP90AA2P, HSP90B1, HSPA4, HSPA8, HSPA9, HSPB1, HSPB8, HSPH1, IER3, IFI6, IGFBP4, INHBB, IQGAP1, IRF8, ITGAV, JAK1,
JUND, KCNK5, KCNK6, KDELR2, KIF5B, KLF10, KLF4, KLHL11, LAPTM4A, LOC100130331, LONRF2, LXN, LY6E, MAFB, MAN1A2, MAP3K1, MAP6D1, MB21D2, MDH2, METRNL, MGST1, MICB, MINDY1, MIR1307, MIR219A1,
MIR320A, MOB1A, MREG, MYB, MYC, MYL6, MYO1B, MZT2A, NAA35, NAA50, NDUFB7, NET1, NHERF1, NIFK, NIPA1, NR2F2, NRIP1, NUTF2, NXNL2, P2RY2, PA2G4, PAPOLA, PFKFB3, PFN2, PHB2,
PLOD2, PNRC2, POLR2B, POLR2J4, POLR2K, PPDPF, PPIF, PRELID1, PRKAR1A, PSMA6, PSMB6, PTMA, RAB10, RAB25, RAB5A, RAC1, RAD23B, RARA, REEP5, RHOA, RHOU, RHPN2, RMRP, RNA18S5, RNU4-1,
RPL23A, RPL26, RPL28, RPL36A, RPL36AL, RPL38, RPL9, RPLP1, RPS16, RPS24, RPS27, RPS6KB1, RPS8, RRAS, RTL8A, RTN4, S100A10, S100A11, SCAMP1, SCARNA7, SDC4, SEC22B, SECISBP2, SEPTIN2, SGK1,
SH3BP5, SIAH2, SKA2, SKIL, SLC16A6, SLC25A25, SLC29A3, SLC2A1, SLC38A2, SLC39A6, SLC44A1, SLC7A5, SLIRP, SMNDC1, SNORD104, SNORD13, SNORD15B, SNORD28, SNORD32A, SNORD33, SNORD57, SNORD60, SNORD68, SNORD76, SNRPB2,
SOCS3, SOX9, SRP9, SRSF8, STARD10, STC2, SUB1, SUZ12, SYPL1, SZRD1, TACSTD2, TFAP2C, TFF1, THBS1, TIMP1, TIPARP, TMBIM4, TMED8, TMEM165, TMSB10, TMX1, TOB1, TOP1, TP53, TRAPPC5,
TRIM16, TRIM16L, TRIM33, TRIM37, TSKU, TSPYL5, TTC9B, TUBB, TUG1, UBE2V1, UGCG, UGDH, VASN, XBP1, YTHDF1, ZFP36L1, ZFR, ZNF703, ZRSR2

Down-regulated or lower (306):
TYROBP, KCNJ10, ETV2, SMG1P5, EIF4A1, EEF1G, SLC52A2, ATP9A, SMA4, RAX2, ANXA2, NBPF3, FGF2, NRBP1, RPL10A, PTPRCAP, NISCH, FBXO25, ARPC2, FOXD2, TNFRSF13C, RPL19, UBB, RPL35, NGF,
RPLP2, EID2, MIR128-2, VSTM2L, DDIT4, VAMP5, TIPE3, SOX2, YBX2, SLC25A42, KARS1, MPPED1, CAMK2N1, RN7SL1, RPL30, INSYN1, SALL4, BTF3, RPL3, TRIAP1, CLEC3B, SRSF5, PRR15, GSX2, IGFN1,
CDK5RAP3, SNHG29, CHMP4B, ZNF217, RPL41P5, UBC, KLF6, HHEX, GUSBP15, RPL18, FZD8, DUSP1, RPS25, PTGDS, PIGH, H4C5, NTN1, NBPF10, TSPY3, TNFRSF11B, RPL5, PALS2, RPL8, SLC18A3, RPL4,
PSMC1, EXTL3, HSPA6, RPL35A, SLC25A29, SLC25A6, CACNA1H, SNORA73A, ZFTA, INGX, MPG, NXNL1, AP1S1, CD70, PUF60, H4C6, HNRNPA1P33, H4C14, RPS3, SALL1, TTC24, EEF1D, PPP4C, RACK1, DEPDC1,
PNRC1, DYNLT5, LOC442132, CIRBP, HNRNPD, RPS2, KRT18, SLC7A10, MCL1, HSP90AB1, PCDHB18P, FAM110C, MIR21, CD24, NEUROD2, ZCCHC24, ATXN7L3B, VAX2, NUDT10, TCF24, TRIR, H4C15, MSX2, MALAT1, GPR75,
AHNAK, MRPL10, PARK7, DAD1, RPLP0, STX4, LINC01002, BTG2, TRAFD1, FBP1, H2AC20, ELFN2, EID3, ADRM1, TXNIP, MARCKSL1, GUSBP9, EFNA1, SOX12, RHOQ, SRSF6, TUBB4B, PPP1R15B, KRTAP12-3, PRSS42P,
CD63, BSX, RPS18, CTDSP2, LRRC15, SOX4, PABPC1, ST13P4, CRACR2B, LOC388022, HSD17B10, UPK3BL1, JDP2, HNRNPA1P6, RN7SK, AJUBA, LRRC3, HOXA9, ZNF74, GJC2, VMP1, TCF15, PTP4A2, LOC100133091, EIF3K,
DYNC1H1, ATP6V0E1, LRATD1, CYS1, SLC35D3, PFN1P2, WDR6, CALY, RPS6, SIX4, CLN6, KCNC2, SKOR1, ART5, C1orf115, ZNF648, PCBP2, PTF1A, NUDT11, BLOC1S3, HNRNPA1P10, ZDHHC7, PRDX5, SNORA70G, RAB40B,
DCAF5, RPL11, PLK2, POLRMT, TOB2, RNA28S5, CRLF1, MANF, EIF4A3, STARD7, PPT1, GRHL3, P3H2, CDK9, FRRS1L, TAF1C, SMG1P7, EEF1A1, GATA3, GID8, SIX2, CD276, TMEM106C, DHCR24, EEF2,
ID1, HMGN2, HNRNPA1L2, CYRIA, CRYGN, OSR2, KRT8, ZFP36L2, RFK, RPS20, C11orf21, NBPF20, RPSAP19, RPL39, IER2, ZSWIM9, AGRN, MIPEP, PPIA, XKR7, RPL24, NKX6-3, HIC1, POTEE, MYH9,
UIMC1, MIR622, GAPDH, TSPY4, CBX8, ARL6IP1, GNB1, ELN, MIR193A, TRIB1, PPM1M, MYDGF, CD151, ERGIC3, FCN1, SDHAP2, PFKL, TMBIM6, RPSA, CCS, ILF2, ACADVL, ENO1, NME2, APLP2,
GIPC1, RPL6, RPS23, RPL13A, KRTAP5-3, MYL12A, SMG1P2, DPP7, FUS, GPX1, MRPL36, H3-3B, ZNF784, MAPT-AS1, HIF3A, HIC2, CDKN2B, CACNG6, PREX1, CLTB, HCAR1, CCND2, RCC1L, GUCA2B, NBPF1,
ZBTB34, IDH2, LOXL1, MTNR1A, PRSS41, DND1

Set: estrogen GSE18592 mcf7:318
Study: GSE18592
